Organism: Homo sapiens
Source: Enrichr library LINCS L1000 Chem Pert Consensus Sigs
Set type: genes differentially expressed after treatment with a drug or compound
Resource: https://maayanlab.cloud/sigcom-lincs/#/Download

Up-regulated or higher (246):
ATP6AP1, HDGFL3, REEP5, UBE2E3, EGFL6, FST, SPARC, TXN, FABP4, ECM1, APLP2, BSG, IFI27, IDO1, LTBP1, WIF1, EGR3, PRDX3, AIDA, SCARB2, DDOST, AQP3, PCOLCE2, LPL, ECHDC2,
SCG2, NGRN, CSTA, SERPING1, GNG10, ENOSF1, COL6A2, DCTD, CILP, HMGN4, GUK1, ASPN, LTB, ANXA1, RPIA, FOS, PDGFRA, ACYP2, LYZ, CA4, MAOA, GSTO1, COL3A1, NME1, COL6A3,
CD59, LCN2, CTSB, POMGNT1, VBP1, WASF3, SDC2, CRELD1, SPARCL1, CFH, CKB, LPXN, NTS, RGCC, CDH1, AP3S1, MRPL42, RER1, IL7R, ATP6V0B, PRKAR2B, PDIA3, TYROBP, TPM4, SOX17,
FAM162A, GBE1, SPINT1, ERAP1, COX17, TFDP1, EMP1, ARL3, SERPINA5, SMYD2, PLBD1, COL18A1, ITGB5, GLUD1, PRMT2, MT1F, ITM2C, FAH, AQP9, PDE8B, GUCY1A1, DYNLT3, RUVBL1, CXADR, CFD,
SELENOP, PFKL, EPB41L2, SRP9, CYFIP1, ATF3, QDPR, NDUFA7, ACADM, PSMB9, COG5, MDFIC, AXL, ADD3, CNBP, ARF3, SELENBP1, ANXA11, RAB25, CETN3, VAMP7, COL4A5, TMEM14B, BAG2, EPCAM,
TSPAN7, ADAMTS1, COL1A2, STC1, ZSCAN18, MMP9, NRP1, CD9, ADH1B, STEAP1, ALCAM, MSLN, TMED9, KAT2B, DDHD2, SNX10, DHCR24, SDHAF3, EGR1, TSPAN4, GLUL, SFRP4, NR4A1, HEXA, AOC3,
CCN1, CCN2, IFT57, XPNPEP1, PRAME, CD302, PLVAP, IER3, ENO1, IL1R1, PARP1, IGFBP2, COL5A2, KRT5, UGP2, RGS5, ORM1, CCL20, LYPLA1, CCN5, EIF4G1, CFI, TCIRG1, CYB5A, DBN1,
TACSTD2, GLUD2, IDH2, IFITM1, LGALS3BP, NR2F1, ALDH5A1, CFAP298, CETN2, LRRC17, IFITM2, ALDH6A1, PAPSS1, LYN, PRR7, PIGT, EPHX1, CST6, EIF5A, FOSB, ADAM9, LAMP3, ADI1, TUSC3, EXT2,
RCN2, TMEM45A, ITFG1, HPRT1, ANAPC13, DUSP22, SORD, AEBP1, LEF1, CTSZ, SERPINF1, SERPINA3, GCA, ARPC1B, SCP2, BCAP31, ALDH1A3, IFI6, CTSK, ADK, IDS, FZD6, YWHAZ, FAM3C, CTSC,
PLS3, TMEM14A, IFITM3, A2M, SLC39A8, HSD17B4, RBP1, ADA, VTCN1, MFAP2, GPNMB, CEP70, NDUFB2, ADCY7, IRF6, UCHL1, PCCB, BCAP29, TPGS2, PAICS, OXCT1

Down-regulated or lower (248):
KBTBD11, SLC3A2, HMOX1, ABCF3, ADCY9, FOXO1, SLC38A2, OPN3, EIF3F, MID1IP1, GSPT2, CEBPG, RNF111, CDKN2AIP, PDLIM5, UBE4A, HSD17B2, PIEZO2, PPFIBP2, NEFH, DNAJA1, GAREM1, ABL1, XBP1, ATP1B1,
PPM1D, METTL18, ZHX2, CHIC2, ZMYM2, HMGCS1, CDC20, RPL36AL, DNAJB1, SAV1, ACBD3, ZC3H11A, NFKBIA, UTP3, FBL, CDKN1A, SPINK1, MED17, GRAMD2B, CDC25B, VCAM1, HNRNPA1, SLC25A6, RGS2, USP22,
ASS1, KEAP1, NEU1, PCNA, NIPA2, PGF, SEC24B, ARID4B, BAG3, CTCF, NRIP1, PEG10, HERPUD1, PTRH2, NUP50, VPS37B, UBAP2, PROM1, CEBPB, YTHDF1, TMEM11, KHDC4, DNAJB9, MPRIP, CEBPZ,
ARMCX1, LRIF1, PRPF3, NOP56, RAB9A, NET1, CSTF2T, ITPKB, TAF5, SLC30A1, RPS4Y1, NOAZFP, TOB1, PTGER4, IMP3, JMJD6, ATG14, TNFRSF10B, ZFP36L2, PELO, SUV39H1, FA2H, CLTA, MELK, FAM53C,
GRWD1, BCL10, SCAND1, SEC24A, KRT14, FASTKD5, RREB1, RNF4, RNF19B, TRAPPC3, PRPF4, BAG5, PHF20, NCOA6, RPP38, NUP62, ZDHHC7, PLK2, POU2AF1, DYRK1A, GNE, IFRD1, CLTC, CTR9, MET,
GCH1, NXT1, CHMP7, SOX9, CDKN1B, OXA1L, PLIN2, EIF5, CREBBP, HSPH1, TCN1, APEX1, RNMT, KIF2A, EAPP, AKAP10, ARHGEF3, CHERP, TFF1, IRS2, NAV2, EEIG1, TIPARP, SPEN, FEM1B,
EIF4ENIF1, KAZN, ATMIN, TIMM9, TRIM29, MAPKAPK2, RRAGC, TNFRSF1A, MIS12, BTBD3, IST1, LIPG, SETD5, ARMCX6, ADNP, TBL1X, RHOF, EZH2, VEZF1, WDR6, AHNAK2, RLF, ADGRG2, SMG8, MGAT2,
BCOR, TSC22D2, ARL4A, CX3CR1, PLXNC1, CKS2, RBM15, TSC1, WEE1, HOXA5, DNTTIP2, TUFT1, ZNF266, DDIT4, TBP, CDC42EP3, MYBPC1, RET, KLF10, PANK2, KPNA2, CCNA2, KCNN2, USP1, SETD2,
TFIP11, MRPS30, MRPS2, COIL, ZBED5, NRBF2, RAE1, ABCC3, RNF38, HSPA8, SLC25A44, CEACAM5, NGDN, OSER1, BAZ1A, ID2, MAPK6, SMAD7, SERPINB5, VCPKMT, IER5, MSMO1, ARMCX3, DDIT3, CRK,
ARFIP2, CDK7, RAPGEF2, NXF1, HPGD, YY1AP1, DDX42, HSPA6, TOB2, TXLNA, IDI1, INSIG1, MARCKS, SLC7A1, PARP2, TUBA4A, CANT1, ZBTB35, ADO, SIRT1, UAP1, TMEM70, CDC42EP4

Gene set: Dinaciclib
